Organism: Homo sapiens
Source: Enrichr library LINCS L1000 Chem Pert
Set type: genes differentially expressed after treatment with a drug or compound
Resource: https://clue.io/

Up-regulated or higher (39):
- ABHD2 (abhydrolase domain containing 2, acylglycerol lipase)
- ADAM2 (ADAM metallopeptidase domain 2)
- ADIPOR2 (adiponectin receptor 2)
- ADRA2A (adrenoceptor alpha 2A)
- AGTPBP1 (ATP/GTP binding carboxypeptidase 1)
- AKTIP (AKT interacting protein)
- AMDHD2 (amidohydrolase domain containing 2)
- AOX1 (aldehyde oxidase 1)
- AP1M2 (adaptor related protein complex 1 subunit mu 2)
- ATF7IP (activating transcription factor 7 interacting protein)
- ATXN7L1 (ataxin 7 like 1)
- AURKA (aurora kinase A)
- BTBD7 (BTB domain containing 7)
- CAPN1 (calpain 1)
- CASKIN2 (CASK interacting protein 2)
- CASP6 (caspase 6)
- CDV3 (CDV3 homolog)
- CHIC2 (cysteine rich hydrophobic domain 2)
- CHRNA2 (cholinergic receptor nicotinic alpha 2 subunit)
- COL19A1 (collagen type XIX alpha 1 chain)
- DBT (dihydrolipoamide branched chain transacylase E2)
- DDX52 (DExD-box helicase 52)
- DHRS12 (dehydrogenase/reductase 12)
- FMO5 (flavin containing dimethylaniline monoxygenase 5)
- HIF1A (hypoxia inducible factor 1 subunit alpha)
- HIRA (histone cell cycle regulator)
- IGSF9B (immunoglobulin superfamily member 9B)
- INPP5D (inositol polyphosphate-5-phosphatase D)
- LOXL1 (lysyl oxidase like 1)
- LRPAP1 (LDL receptor related protein associated protein 1)
- NTRK2 (neurotrophic receptor tyrosine kinase 2)
- PGM1 (phosphoglucomutase 1)
- PPP1R17 (protein phosphatase 1 regulatory subunit 17)
- RAB11B (RAB11B, member RAS oncogene family)
- RAB11FIP2 (RAB11 family interacting protein 2)
- SLC25A46 (solute carrier family 25 member 46)
- SYNE2 (spectrin repeat containing nuclear envelope protein 2)
- TNFRSF4 (TNF receptor superfamily member 4)
- TP53 (tumor protein p53)

Down-regulated or lower (41):
DOCK6, HTR3A, ITCH, DLEC1, INF2, TMEM106C, GMNN, CABIN1, BNIP3, ANKRA2, TMEM132A, NPRL3, WASHC3, TJAP1, NRIP3, KRT12, HTR2C, RFX1, TMEM230, ITGA8, PGGT1B, CEBPZ, ATP2B2, TCF3, GABRQ,
YRDC, DTNA, ITGA2B, CALHM2, GFAP, LHCGR, HLA-DRA, ENPP1, PAH, ALDH7A1, PPP1R14B, CDC14B, OR7A5, APMAP, XPNPEP2, TIMM17B

Gene list: CPC013 SKB 24H-BRD-U44700465-10.0
